Organism: Homo sapiens
Source: Harmonizome dataset Tahoe Therapeutics Tahoe 100M Perturbation Atlas
Set type: drug perturbation
Association: gene-drug perturbation associations by differential expression of gene following drug perturbation
Measurement: gene expression by RNA-seq

Increased expression (100):
- IGF2 (insulin like growth factor 2)
- PLOD2 (procollagen-lysine,2-oxoglutarate 5-dioxygenase 2)
- SVIL (supervillin)
- GBE1 (1,4-alpha-glucan branching enzyme 1)
- ITGA2 (integrin subunit alpha 2)
- SAMD4A (sterile alpha motif domain containing 4A)
- HIVEP2 (HIVEP zinc finger 2)
- HSP90AA1 (heat shock protein 90 alpha family class A member 1)
- MARCKS (myristoylated alanine rich protein kinase C substrate)
- H1-0 (H1.0 linker histone)
- SERPINA1 (serpin family A member 1)
- PDGFB (platelet derived growth factor subunit B)
- P4HA1 (prolyl 4-hydroxylase subunit alpha 1)
- CP (ceruloplasmin)
- CRY1 (cryptochrome circadian regulator 1)
- SDC4 (syndecan 4)
- APOA1 (apolipoprotein A1)
- AHSG (alpha 2-HS glycoprotein)
- CCL20 (C-C motif chemokine ligand 20)
- PAWR (pro-apoptotic WT1 regulator)
- DDIT4 (DNA damage inducible transcript 4)
- IGFBP1 (insulin like growth factor binding protein 1)
- CRIM1 (cysteine rich transmembrane BMP regulator 1)
- FAM13A (family with sequence similarity 13 member A)
- ESYT2 (extended synaptotagmin 2)
- JMJD1C (jumonji domain containing 1C)
- DSCAM (DS cell adhesion molecule)
- NEDD4L (NEDD4 like E3 ubiquitin protein ligase)
- TMEM181 (transmembrane protein 181)
- ANKRD12 (ankyrin repeat domain 12)
- HSPA1A (heat shock protein family A (Hsp70) member 1A)
- FTL (ferritin light chain)
- EIF2AK2 (eukaryotic translation initiation factor 2 alpha kinase 2)
- MBNL1 (muscleblind like splicing regulator 1)
- KYNU (kynureninase)
- SYNE1 (spectrin repeat containing nuclear envelope protein 1)
- ERRFI1 (ERBB receptor feedback inhibitor 1)
- CPE (carboxypeptidase E)
- PNRC1 (proline rich nuclear receptor coactivator 1)
- NDRG1 (N-myc downstream regulated 1)
- TRIO (trio Rho guanine nucleotide exchange factor)
- IGF2BP2 (insulin like growth factor 2 mRNA binding protein 2)
- BHLHE40 (basic helix-loop-helix family member e40)
- ASPH (aspartate beta-hydroxylase)
- GPC3 (glypican 3)
- HERC4 (HECT and RLD domain containing E3 ubiquitin protein ligase 4)
- TRA2A (transformer 2 alpha homolog)
- FOXP1 (forkhead box P1)
- DUSP6 (dual specificity phosphatase 6)
- LARGE1 (LARGE xylosyl- and glucuronyltransferase 1)
- PLCB1 (phospholipase C beta 1)
- JAK1 (Janus kinase 1)
- HSP90AB1 (heat shock protein 90 alpha family class B member 1)
- FBXO42 (F-box protein 42)
- FAM107B (family with sequence similarity 107 member B)
- ETS2 (ETS proto-oncogene 2, transcription factor)
- ZNF292 (zinc finger protein 292)
- SLC41A2 (solute carrier family 41 member 2)
- RPL23 (ribosomal protein L23)
- RPLP1 (ribosomal protein lateral stalk subunit P1)
- CHST15 (carbohydrate sulfotransferase 15)
- ARIH1 (ariadne RBR E3 ubiquitin protein ligase 1)
- LCOR (ligand dependent nuclear receptor corepressor)
- NPM1 (nucleophosmin 1)
- LRRTM4 (leucine rich repeat transmembrane neuronal 4)
- RUNX1 (RUNX family transcription factor 1)
- KDM3A (lysine demethylase 3A)
- FOSB (FosB proto-oncogene, AP-1 transcription factor subunit)
- KIF21A (kinesin family member 21A)
- MBNL2 (muscleblind like splicing regulator 2)
- RYBP (RING1 and YY1 binding protein)
- GNAS (GNAS complex locus)
- RPL32 (ribosomal protein L32)
- ARFGEF3 (ARFGEF family member 3)
- S100A9 (S100 calcium binding protein A9)
- MAP4K3 (mitogen-activated protein kinase kinase kinase kinase 3)
- PER2 (period circadian regulator 2)
- ID1 (inhibitor of DNA binding 1)
- ERN1 (endoplasmic reticulum to nucleus signaling 1)
- ENO1 (enolase 1)
- PRELID2 (PRELI domain containing 2)
- SORL1 (sortilin related receptor 1)
- RALGAPA2 (Ral GTPase activating protein catalytic subunit alpha 2)
- AKR1C1 (aldo-keto reductase family 1 member C1)
- MFHAS1 (multifunctional ROCO family signaling regulator 1)
- GAREM1 (GRB2 associated regulator of MAPK1 subtype 1)
- PLXDC2 (plexin domain containing 2)
- RPS4X (ribosomal protein S4 X-linked)
- TIMP1 (TIMP metallopeptidase inhibitor 1)
- SIK3 (SIK family kinase 3)
- STK17A (serine/threonine kinase 17a)
- MXI1 (MAX interactor 1, dimerization protein)
- GK (glycerol kinase)
- EIF3A (eukaryotic translation initiation factor 3 subunit A)
- FMNL2 (formin like 2)
- SPATA13 (spermatogenesis associated 13)
- RSRC2 (arginine and serine rich coiled-coil 2)
- MTSS1 (MTSS I-BAR domain containing 1)
- TLE4 (TLE family member 4, transcriptional corepressor)
- SRRM1 (serine and arginine repetitive matrix 1)

Decreased expression (100):
APOB NKD1 HSP90B1 FN1 SLC38A2 TMSB10 HSPA5 APOA2 A2M GMDS SNTB1 GPAM C3 AKAP12 TPM4 GAPDH SLC6A14 TRIM26 EML4 BCL2L1 ITGAV HMGA1 RPL37A VCL ACTG1
EHBP1 RPS12 MAP1B SERPINA3 RBM39 DSPP GFPT1 UBE2D2 EIF2S2 ZNF644 FBF1 THOC2 ROCK2 TMEM123 DDX5 FNDC3A ARPC2 ABTB3 VPS54 NCOA7 AFDN ANKRD11 PTCHD4 ASAP2 POTEF
ITGB1 RPS29 SOD2 HIF1A SMURF2 NRIP1 EEF2 PDIA3 ACSS3 RPL9 MYL12A PPP1R12A BRD2 RBPMS FAT1 CANX BMPR2 CDR2 CFB ITPR2 RAPGEF5 NHSL1 CDPF1 FTH1 IFI6
ABCA1 DNAH17 WNT2B ACTN4 FILIP1L PSMD2 NPAS2 CAP1 PTPN12 PICALM ZFHX3 HNRNPH1 TNRC6B PDIA6 EPB41L2 S100P GLG1 ITGB5 SYNJ2 VMP1 EGR1 PHF14 MT2A TM9SF3 DNAJC10

Gene set: Belumosudil (mesylate)_HepG2/C3A
Belumosudil (mesylate) perturbation in HepG2/C3A cell line (Tahoe Therapeutics)
